Organism: Homo sapiens
Source: Enrichr library LINCS L1000 Chem Pert
Set type: genes differentially expressed after treatment with a drug or compound
Resource: https://clue.io/

Up-regulated or higher (183):
LHFPL6, KCTD7, IFNW1, MAP4K5, BBIP1, PRDM4, IL22RA1, KRT85, LDLRAP1, ITCH, ID3, KCNMA1, PRDM9, ADAM17, ALOX5AP, KCNJ3, RGS9, MIA2, ACAA2, MAP4K1, NTRK2, ULK2, NPAS2, IGF2R, SYNRG,
PROM1, CLU, TCF12, PDE4DIP, CYP51A1, PTMA, NRXN2, DKFZP434A062, LPCAT4, PACC1, RENBP, DICER1, TCF3, EID1, ITGA2B, ARHGAP22, NPR2, IFNA14, KNL1, TANC2, ITGB4, RADX, TGFB2, TBXA2R, NOX4,
PIGF, COPE, PIP4K2A, ZCCHC24, HNRNPH3, LAMP2, KCNS1, LILRA6, KARS1, YIPF1, ITPR1, ARHGAP19, COPZ1, ATRAID, GZMK, UBR7, GNAO1, LONP2, PPIA, TFPI, LIMCH1, NEUROD6, UCP3, CD163, COX7C,
ADCY9, ASMTL, MEAK7, ALDH7A1, P2RY14, ATP6V0A1, ITGA4, TM4SF1, PLXNB2, CPD, ATOSB, NEU2, ATF1, TEAD3, PRDM5, TMEM161A, ENSA, NRP1, KERA, NPM1, TCP10L, MTCL1, NR4A2, TCTN1, TAF4,
RBCK1, KLHL27, CYP2E1, HAX1, TAPBPL, LOC145678, WFDC8, JUN, TALDO1, IDH3G, SOS2, POU3F2, LHCGR, ZBTB24, P2RY2, PRPF18, CYP1A2, HBB, ZNF83, KCNJ12, COPS7B, KAT2B, APOBEC3A, IL12A, TM9SF1,
NPRL3, CEP68, ZNF821, SPICE1, DTX2, ABCF2, KCNQ2, OPRPN, TBX10, COPS8, CUL4B, HUS1, SHTN1, PRAMEF11, KDM4A, IDH3A, NAP1L1, MAPRE3, IGFALS, ZNF492, PRR16, HUNK, PPP2R5D, ACSBG1, MPP3,
DDX28, PATJ, ECPAS, TBC1D1, IPPK, KDM6A, PPFIBP2, HNF4A, GJD2, DMWD, CDC14A, KIF22, CAPN10, ID4, PHC1, IER3IP1, PRR14, TPI1, HNRNPA3, PTPN21, RBM42, C1orf56, PRKCI, ASAP2, NOX1,
LINC00574, ZKSCAN4, DDAH1, TGM2, COCH, BCKDHB, CCL17, PNOC

Down-regulated or lower (141):
ABCA6, ABCF1, ACVR2B, ACVRL1, ADH5, ADH7, ALDOC, ANGPTL2, ANKRD10, ANKRD36BP2, ANKRD55, ANXA5, ARHGAP25, ARHGAP28, ARHGAP32, ARID5B, ARIH2, ARMC9, ARRB2, ASAH1, ASB1, ASMT, ATG9A, ATP6V1D, ATXN7L1,
B4GALT1, BABAM2, BTC, BTG3, C6orf62, CA12, CALM1, CALR, CARMIL1, CASKIN2, CASP10, CASP3, CBFB, CCHCR1, CCND3, CCNT2, CD3G, CD4, CD6, CD84, CD86, CDC42EP2, CDK14, CENPC, CENPM,
CENPN, CEP83, CHD3, CMKLR1, COL9A2, COPB2, CREB3L1, CREBBP, CSH1, DAG1, DAXX, DAZAP1, DEGS1, DNAH6, DNAJA3, DNTTIP2, DR1, DSP, EDNRB, EEF1D, EGFR, EIF5B, ELF5, ELK4, EML3,
EPHB2, ERAP1, EVA1B, EXO5, EZH1, FBRS, FBXO11, FGFR2, FKBP4, GAPDH, GGTLC2, GLUD2, GNPDA1, GPR161, GTF3C2, HADHB, HAND2, HCG4, HEBP1, HEG1, HFE, HIKESHI, HLF, HLTF, HMG20B,
HROB, HTR3B, ICAM1, ICAM3, IFNA2, IPO13, IQGAP1, JADE2, JMJD6, KAT6A, KIF14, LIPA, MELK, MNAT1, NALF2, NNT, NPEPL1, NUSAP1, OXCT1, PCM1, PHGDH, PPAT, PSMD2, PTK2B, RHOV,
RPN1, SESN1, SKIC2, SLC25A14, SMNDC1, SORBS3, SOX11, SPAG7, STAT5B, TASOR2, TMCO1, TMEM97, TSPAN3, USP14, YJU2, ZNF586

Set: CPD002 MCF7 24H-doxorubicin hydrochloride-10.0
